Organism: Homo sapiens
Source: Harmonizome dataset CM4AI KOLF21J CRISPRi Gene Perturbation Atlas
Set type: gene perturbation
Association: gene-gene perturbation associations by differential expression of gene A following perturbation of gene B
Measurement: gene expression by RNA-seq

Increased expression (83):
PIGC, TAB1, ZNF573, EIF3A, SLC19A3, KIFAP3, NPW, SCN1A, TSPAN15, NR1H3, SOX7, ZBTB4, GPLD1, PCDHB2, CNN1, COQ10A, PRMT8, VDR, GNB1L, ERV3-1, SLC33A2, ZNF517, H2AC11, GRK2, PUM3,
GRID1, ZNF606, ZNF442, SYT13, NPIPB4, SOCS5, SYCE1L, CLDN20, PLCXD2, RHBDL2, CXCL3, ZNF605, LAD1, TTYH1, PODXL2, ZNF135, DNAH17, CMC4, HSD17B14, NODAL, PSKH1, SHARPIN, FUT2, IL1RAP, RPS6KA4,
FRMPD3, PARM1, ZNF614, GEMIN2, SGTB, MCF2L, TIMCC, DYNC1H1, MAD1L1, PRTFDC1, NSA2, SEL1L3, NXNL2, PDE12, SLC22A17, LY75, IWS1, MRPS15, ZMYM6, LAMC2, EXTL3, MAGED2, DNAJC7, TPM4, GGCT,
RHOXF1, PRAG1, THAP4, GPSM2, ZBTB11, PRDX1, ZNF83, SDAD1

Decreased expression (139):
- MAP2K7 (mitogen-activated protein kinase kinase 7)
- LSG1 (large 60S subunit nuclear export GTPase 1)
- NAALADL2 (N-acetylated alpha-linked acidic dipeptidase like 2)
- DHX8 (DEAH-box helicase 8)
- XPC (XPC complex subunit, DNA damage recognition and repair factor)
- PREPL (prolyl endopeptidase like)
- RNF24 (ring finger protein 24)
- FGGY (FGGY carbohydrate kinase domain containing)
- GUK1 (guanylate kinase 1)
- OSBPL1A (oxysterol binding protein like 1A)
- HUNK (hormonally up-regulated Neu-associated kinase)
- LRRC58 (leucine rich repeat containing 58)
- VPS8 (VPS8 subunit of CORVET complex)
- NDUFB7 (NADH:ubiquinone oxidoreductase subunit B7)
- ERP44 (endoplasmic reticulum protein 44)
- CCDC88C (coiled-coil and HOOK domain protein 88C)
- HAUS1 (HAUS augmin like complex subunit 1)
- ALDH1B1 (aldehyde dehydrogenase 1 family member B1)
- HIRA (histone cell cycle regulator)
- SPAST (spastin)
- DPH3 (diphthamide biosynthesis 3)
- POLR1F (RNA polymerase I subunit F)
- ZNF143 (zinc finger protein 143)
- ECE1 (endothelin converting enzyme 1)
- BRD10 (bromodomain containing 10)
- EPM2AIP1 (EPM2A interacting protein 1)
- CDC25C (cell division cycle 25C)
- YAE1 (YAE1 maturation factor of ABCE1)
- C6orf62 (chromosome 6 open reading frame 62)
- RWDD3 (RWD domain containing 3)
- SLC35H1 (solute carrier family 35 member H1)
- RPL26L1 (ribosomal protein L26 like 1)
- ORMDL3 (ORMDL sphingolipid biosynthesis regulator 3)
- MTOR (mechanistic target of rapamycin kinase)
- SETDB1 (SET domain bifurcated histone lysine methyltransferase 1)
- SMARCC2 (SWI/SNF related BAF chromatin remodeling complex subunit C2)
- LRP1 (LDL receptor related protein 1)
- ENOX2 (ecto-NOX disulfide-thiol exchanger 2)
- YPEL3 (yippee like 3)
- RLIM (ring finger protein, LIM domain interacting)
- RBMS2 (RNA binding motif single stranded interacting protein 2)
- SLC12A8 (solute carrier family 12 member 8)
- CHMP2B (charged multivesicular body protein 2B)
- POLDIP2 (DNA polymerase delta interacting protein 2)
- ATCAY (ATCAY kinesin light chain interacting caytaxin)
- COASY (Coenzyme A synthase)
- SLC41A1 (solute carrier family 41 member 1)
- C19orf33 (chromosome 19 open reading frame 33)
- LZTS1 (leucine zipper tumor suppressor 1)
- POFUT3 (protein O-fucosyltransferase 3)
- SPP1 (secreted phosphoprotein 1)
- PJA1 (praja ring finger ubiquitin ligase 1)
- COL1A1 (collagen type I alpha 1 chain)
- STEEP1 (STING1 ER exit protein 1)
- HABP4 (hyaluronan binding protein 4)
- CRYBG1 (crystallin beta-gamma domain containing 1)
- THUMPD3 (THUMP domain 3 tRNA guanosine methyltransferase)
- MEGF11 (multiple EGF like domains 11)
- SPRY4 (sprouty RTK signaling antagonist 4)
- MCM5 (minichromosome maintenance complex component 5)
- C21orf91 (chromosome 21 open reading frame 91)
- IVD (isovaleryl-CoA dehydrogenase)
- ANAPC13 (anaphase promoting complex subunit 13)
- TAF4B (TATA-box binding protein associated factor 4b)
- C5orf15 (chromosome 5 open reading frame 15)
- GBA2 (glucosylceramidase beta 2)
- DNAJC18 (DnaJ heat shock protein family (Hsp40) member C18)
- DVL2 (dishevelled segment polarity protein 2)
- MPND (MPN domain containing)
- EXOC7 (exocyst complex component 7)
- CHST8 (carbohydrate sulfotransferase 8)
- ERF (ETS2 repressor factor)
- SRSF12 (serine and arginine rich splicing factor 12)
- OIP5 (Opa interacting protein 5)
- CSTF1 (cleavage stimulation factor subunit 1)
- CNIH4 (cornichon family member 4)
- SLC25A6 (solute carrier family 25 member 6)
- POR (cytochrome p450 oxidoreductase)
- OAT (ornithine aminotransferase)
- ZNF232 (zinc finger protein 232)
- PSRC1 (proline and serine rich coiled-coil 1)
- FAM216A (family with sequence similarity 216 member A)
- CTDSP2 (CTD small phosphatase 2)
- MRNIP (MRN complex interacting protein)
- AKR7A2 (aldo-keto reductase family 7 member A2)
- MANBA (mannosidase beta)
- PIAS1 (protein inhibitor of activated STAT 1)
- CWF19L2 (CWF19 like cell cycle control factor 2)
- L3MBTL3 (L3MBTL histone methyl-lysine binding protein 3)
- KDM4B (lysine demethylase 4B)
- SYT16 (synaptotagmin 16)
- CENPM (centromere protein M)
- EYA1 (EYA transcriptional coactivator and phosphatase 1)
- RBPMS (RNA binding protein, mRNA processing factor)
- NUP210 (nucleoporin 210)
- FMN2 (formin 2)
- ZNF761 (zinc finger protein 761)
- NRIP3 (nuclear receptor interacting protein 3)
- LINC02983 (long independently transcribed non-coding RNA 2983)
- DOP1B (DOP1 leucine zipper like protein B)
- SGF29 (SAGA complex associated factor 29)
- CA5B (carbonic anhydrase 5B)
- TTC9C (tetratricopeptide repeat domain 9C)
- SPOUT1 (SPOUT domain containing methyltransferase 1)
- PLPP6 (phospholipid phosphatase 6)
- HFM1 (helicase for meiosis 1)
- IGSF8 (immunoglobulin superfamily member 8)
- NTN1 (netrin 1)
- TBC1D17 (TBC1 domain family member 17)
- FAM217B (family with sequence similarity 217 member B)
- TMEM178A (transmembrane protein 178A)
- OMA1 (OMA1 zinc metallopeptidase)
- COCH (cochlin)
- CEP72 (centrosomal protein 72)
- FGF19 (fibroblast growth factor 19)
- FGF14 (fibroblast growth factor 14)
- BNIP1 (BCL2 interacting protein 1)
- SYCP2L (synaptonemal complex protein 2 like)
- CELF5 (CUGBP Elav-like family member 5)
- RCBTB2 (RCC1 and BTB domain containing protein 2)
- MAP7D3 (MAP7 domain containing 3)
- ANXA4 (annexin A4)
- DISC1 (DISC1 scaffold protein)
- AUNIP (aurora kinase A and ninein interacting protein)
- TBCC (tubulin folding cofactor C)
- SIRT5 (sirtuin 5)
- ZNF134 (zinc finger protein 134)
- HYLS1 (HYLS1 centriolar and ciliogenesis associated)
- PML (PML nuclear body scaffold)
- SF3A1 (splicing factor 3a subunit 1)
- PEX14 (peroxisomal biogenesis factor 14)
- ZNF395 (zinc finger protein 395)
- PRKG1 (protein kinase cGMP-dependent 1)
- MAF (MAF bZIP transcription factor)
- TAF6L (TATA-box binding protein associated factor 6 like)
- HCCS (holocytochrome c synthase)
- FMNL2 (formin like 2)
- KDM5B (lysine demethylase 5B)
- SFMBT1 (Scm like with four mbt domains 1)

Set: UTP15
UTP15, U3 small nucleolar ribonucleoprotein, homolog (S. cerevisiae).  (NCBI Entrez Gene Database, 84135)
